Organism: Homo sapiens
Source: CM4AI KOLF21J CRISPRi Gene Perturbation Atlas, Harmonizome

Up-regulated genes (285):
ZCCHC14, LDHD, COPZ2, PKNOX1, GNAT3, MRO, TRPM2, MROH8, ARHGAP30, CCDC163, RAD9B, NR1I2, MAP6, LOC122526780, SSR1, SLC12A3, PRSS21, CLCN4, TFEB, MSC, CRH, ARHGEF38, FAM78A, RBKS, SGK2,
CX3CR1, FETUB, SMIM36, CCNP, TMEM221, GBX1, CAPS, CARMIL3, PCDHB12, CTU2, CD27, PAX8, TNFRSF18, ZNF837, TSPAN19, EMC7, PRR5, CLEC20A, DEPDC7, ABCC12, PTGFR, ADGRG3, SMIM11, KIRREL2, CYB5R1,
SNX31, YPEL4, CLEC4A, PPP1R27, LAMP5, TAF9B, NFAM1, P2RX2, UTS2, NWD1, ZSCAN31, NOL8, PNMA5, AMZ2, DUSP8, PTTG2, SCOC, EGFL8, WDR93, CABS1, LMOD2, PRKAA1, TAS2R19, TRHR, APBB3,
RAD51AP2, TBX22, ROPN1L, AKNAD1, SEMA3E, TEX12, FBXO22, CCDC78, MPL, CER1, PLA2G10, MAP2K5, RAB40A, CLCF1, IRX3, C2CD5, PEX26, ZNF527, INSYN1, GPRC5A, CYP2C8, IQCN, PIP5K1B, RIPK4, HNF1B,
C17orf113, S100Z, LBHD1, FAT4, HAO2, TCL1B, HK3, CA1, MR1, GRAP2, AKAP13, ZDHHC13, FGF7, MGAM, GSG1L2, CD70, DNAAF8, ZNF419, VIT, IL32, VCX3A, PSKH1, ZNF782, GLYATL1, NCMAP,
CORIN, CFAP74, SPATA16, CXorf58, RAD51B, HSD11B1L, MARK1, PIRT, ASB14, SLC5A4, CKM, CNTN6, ETV7, C4orf33, COBL, UPB1, PCDHGA3, SMAD2, TNMD, FNDC11, TTC9C, SHISA3, NPSR1, PARVG, TP63,
DCLK2, RGS14, ENPP3, TARM1, PKD1L1, NAE1, CHST5, SERPINB8, DNAH6, PHOSPHO1, TMEM74, SAMHD1, ATG4C, GPR4, YY2, TRIM15, TTC36, SAMD11, TCEANC, KCNJ9, ULBP3, PADI3, DENND6B, ICAM4, DEFB131B,
SLC6A1, DDX4, MTTP, HAUS7, CLEC4D, ART1, GFRA3, TPPP2, NTNG2, CATSPERD, P2RX5, H4C11, PNLDC1, PTGR3, HRH4, OLFML1, ZNF497, FOXJ1, SPTLC3, CLEC6A, SRP19, OSTN, RAB3IL1, C15orf40, TMEM82,
ARGFX, CD79B, RBM44, OR2F1, MESP1, GLYATL1B, UBXN2B, BGN, SLC22A31, KLK5, BBS9, MRLN, PSMG3, RHOV, TMEM59L, DLK1, PNLIPRP1, GNB5, GIMAP4, TTC29, C9, NYX, DOCK9, RPL10A, R3HDML,
FOXP2, OPRM1, CCR3, OVCH1, ACP7, AOC3, S100A13, C14orf119, DCDC2C, HMX3, ESR1, MAT1A, C16orf86, CEACAM19, EVI2A, CD5, UNC93A, C5orf52, GPD1, TOMM20L, ZNF805, ZNF823, AQP3, NPC1L1, ITGA11,
OR56B1, SYS1, GOLGA8R, SAMD15, TCP11L2, APOA5, UFSP1, CLIP4, RPL12, CCDC159, SPDEF, SST, TSGA13, TMEM176A, PCDHB10, LRRTM1, TEKT3, FOXD1, ERVFRD-1, LMO1, TNFSF13, CCDC87, POPDC2, OSBPL8, DENND5B,
MZB1, USH1G, NLRC3, CD160, NAALADL1, DNAJC24, KIF19, FPR3, TENT5D, NOCT

Silenced gene: DCPS
